Gene list: CPC005 PC3 24H-ca-074-me-10.0
Species: Homo sapiens
Database: Enrichr library LINCS L1000 Chem Pert
Set type: genes differentially expressed after treatment with a drug or compound
Resource: https://clue.io/

Up-regulated or higher (70):
- ABAT (4-aminobutyrate aminotransferase)
- ABCA1 (ATP binding cassette subfamily A member 1)
- ABCC3 (ATP binding cassette subfamily C member 3)
- ADGRB2 (adhesion G protein-coupled receptor B2)
- ADH5 (alcohol dehydrogenase 5 (class III), chi polypeptide)
- AHNAK (AHNAK nucleoprotein)
- ALDH3A1 (aldehyde dehydrogenase 3 family member A1)
- ALDOB (aldolase, fructose-bisphosphate B)
- AMT (aminomethyltransferase)
- AMZ2 (archaelysin family metallopeptidase 2)
- ANKRD12 (ankyrin repeat domain 12)
- ANXA2P1 (annexin A2 pseudogene 1)
- APBB2 (amyloid beta precursor protein binding family B member 2)
- APEH (acylaminoacyl-peptide hydrolase)
- ASRGL1 (asparaginase and isoaspartyl peptidase 1)
- ATP6V1E1 (ATPase H+ transporting V1 subunit E1)
- ATP9B (ATPase phospholipid transporting 9B)
- AURKA (aurora kinase A)
- B3GALT1 (beta-1,3-galactosyltransferase 1)
- BAZ2A (bromodomain adjacent to zinc finger domain 2A)
- BBS4 (Bardet-Biedl syndrome 4)
- BCKDK (branched chain keto acid dehydrogenase kinase)
- BNC2 (basonuclin zinc finger protein 2)
- CASKIN2 (CASK interacting protein 2)
- CASP1 (caspase 1)
- CD81 (CD81 molecule)
- CDC40 (cell division cycle 40)
- CDHR1 (cadherin related family member 1)
- CEP97 (centrosomal protein 97)
- CGGBP1 (CGG triplet repeat binding protein 1)
- CLDN7 (claudin 7)
- CLN3 (CLN3 lysosomal/endosomal transmembrane protein, battenin)
- CTRB2 (chymotrypsinogen B2)
- CYP20A1 (cytochrome P450 family 20 subfamily A member 1)
- DNASE1L1 (deoxyribonuclease 1 like 1)
- DR1 (down-regulator of transcription 1)
- EP300 (EP300 lysine acetyltransferase)
- EPOR (erythropoietin receptor)
- ERAP1 (endoplasmic reticulum aminopeptidase 1)
- ERGIC3 (ERGIC and golgi 3)
- ERLIN1 (ER lipid raft associated 1)
- ESR1 (estrogen receptor 1)
- ESS2 (ess-2 spliceosome associated protein)
- FN1 (fibronectin 1)
- GAPDH (glyceraldehyde-3-phosphate dehydrogenase)
- GCNT3 (glucosaminyl (N-acetyl) transferase 3, mucin type)
- GNAS (GNAS complex locus)
- GPR65 (G protein-coupled receptor 65)
- HADHA (hydroxyacyl-CoA dehydrogenase trifunctional multienzyme complex subunit alpha)
- HEBP1 (heme binding protein 1)
- HNRNPH2 (heterogeneous nuclear ribonucleoprotein H2)
- HSPH1 (heat shock protein family H (Hsp110) member 1)
- IL6ST (interleukin 6 cytokine family signal transducer)
- KCNF1 (potassium voltage-gated channel modifier subfamily F member 1)
- LOXL1 (lysyl oxidase like 1)
- MAP2K4 (mitogen-activated protein kinase kinase 4)
- MBNL2 (muscleblind like splicing regulator 2)
- MELK (maternal embryonic leucine zipper kinase)
- NPM3 (nucleophosmin/nucleoplasmin 3)
- PCCB (propionyl-CoA carboxylase subunit beta)
- PMM2 (phosphomannomutase 2)
- POLD4 (DNA polymerase delta 4, accessory subunit)
- PRB1 (proline rich protein BstNI subfamily 1)
- PTK2B (protein tyrosine kinase 2 beta)
- SYNGR3 (synaptogyrin 3)
- SZRD1 (SUZ RNA binding domain containing 1)
- TAFAZZIN (tafazzin, phospholipid-lysophospholipid transacylase)
- TATDN2 (TatD DNase domain containing 2)
- TMEM258 (transmembrane protein 258)
- YME1L1 (YME1 like 1 ATPase)

Down-regulated or lower (54):
CLDND1 DYRK2 ZNF79 KNG1 NPHP4 ZNHIT3 CNPPD1 ZWILCH ENTPD4 ALG8 NR4A2 CD84 DXO PTMA BHLHE40 ATP6V1D OGT ITGA7 NQO2 PDE4DIP BRD4 HTR5A KCND3 NOP14-AS1 CLEC1B
HEXB QKI AXIN1 ENPP1 ARL6IP4 CCNC ZNF787 ETF1 CAPN9 NRSN2 CARD8 ARMC6 ALOX5AP CLEC10A CTRL EIF3B ZNHIT6 ALDOA ALDH9A1 AURKA GOLT1B TM4SF1 ASPN SND1-IT1 CLINT1
DTX2 KAT8 KRT31 CHML
